# ZNF710

Organism: Homo sapiens
Source: CM4AI KOLF21J CRISPRi Gene Perturbation Atlas, Harmonizome

Up-regulated genes (288):
SPATA2L, ANO9, PROC, SLCO6A1, IL23R, RNF112, FBXL22, AVPR1B, UNC13C, CXCL1, IRF8, SLC46A3, PDF, CHL1, ERAS, CD68, ZBTB16, FAM240A, ABLIM3, MIA, TBX20, KLK10, KLHL28, RNF223, VSIR,
IAPP, SLC15A5, CTRC, HEATR9, SHROOM4, TAL1, CD53, PLAGL1, TMEM86A, DDC, DNAAF1, PATE2, DKK2, CFAP97D2, IGFBP1, NKX6-1, SSBP4, ZNF99, OSTN, KTN1, ITGB2, DLX4, ICAM1, SH2D7, TAS2R41,
MELK, RNF144A, TBC1D28, GREP1, CXCL5, RAD51AP2, IL17F, AMBP, YAE1, PRR22, REELD1, FOXN3, PRR15L, WDR87, RBBP8, OR8J1, APLNR, JAML, CABP7, RIN1, CHRNB3, CTAG2, TRAF3, PLAAT4, PLAGL2,
CYP3A7, ATXN7L2, OR51B2, STPG1, OIT3, PATE1, OR14A16, GNRHR, PECAM1, WNT11, C1orf162, KCND3, GRIA4, MROH2B, IZUMO3, ENPP5, EMX2, SPDEF, AANAT, RNASE9, NRROS, ACAA2, GNB1, ANXA8, SLC6A7,
OXCT1, FSIP2, SRP54, SUN3, HGD, NPIPB9, NR5A2, TRIM60, GSTT2, C11orf42, PPM1B, PRICKLE4, SUPT5H, SLC30A2, C11orf97, SIM2, SCGN, EHD3, SLC25A52, PCDHA7, LHX5, TMEM203, RETN, SLC44A2, LYLDT1,
CATSPERT, CHAD, TMEM39B, GFUS, ITK, THBS1, DIO3, PENK, TMEM132D, FASTKD5, NHLH1, ALDOB, OC90, MAPK15, TEKT2, PRSS41, C5AR2, CELF3, MDP1, VARS1, FSCN2, CCDC83, GLT6D1, BMF, CLIC5,
C11orf16, RAPGEF5, PIK3C3, CD300LF, ABCA6, TMEM88, NANOGNB, FGF4, CITED1, CA4, TUBGCP5, SLC35D3, LPAR6, SSTR5, FMR1NB, LHCGR, GLOD5, CSF3R, OCM, SLC22A9, CBY2, POLR2B, SRCIN1, TRPM8, GNG13,
VXN, PSTPIP1, IL5RA, ATP6V0D2, COX8C, TEX48, LYL1, GALNT15, IL7R, GREM1, KLF1, ADGRA1, CCDC180, CPO, ASCL5, HR, CYP4B1, PDE6C, EP400, CEP72, SYF2, TBC1D26, GABRG3, TPH1, CIMIP6,
PEAK3, RTN4RL1, HTR3C, NPC1L1, GALR2, IGFL4, CLCA2, PLA2G4E, HIC1, ERVV-2, OR52P1, SMIM23, FMO1, F5, PCDHGB4, CNGA3, TP53AIP1, KASH5, ERMN, GAGE2A, EHD1, GAL3ST3, FCAR, PAX5, SLC67A1,
APOC4, SAMD11, BCL2L15, MYO7A, DNAJB13, HSD17B3, HSDL1, KLK11, COG7, CCL3L3, MOS, ENTPD8, MBOAT2, SLC26A7, NWD2, MC5R, MYOCOS, FBXO40, SPX, C8orf76, SPINK6, FNDC1, SCN2B, CDHR5, PTPN12,
KLHDC1, CATSPERH, MLC1, VMO1, RFPL2, SMIM45, SQOR, AMHR2, STXBP3, CCDC163, BHMT, C1QL3, EPO, COLEC10, GNAQ, FAM216B, DDTL, DNAAF6, GABRR2, NTSR2, ABCA9, MUSTN1, CTXND1, NEUROD1, IDI2,
LCN12, PRRT4, TNFRSF11B, TBC1D25, SPATA9, EAF1, KCNK7, CRYAB, CCL5, NPFFR1, UBE2G2, KLK6, ANGPTL8
